Organism: Homo sapiens
Source: Enrichr library LINCS L1000 Chem Pert
Set type: genes differentially expressed after treatment with a drug or compound
Resource: https://clue.io/

Up-regulated or higher (96):
HDAC6, ATPAF2, CHD8, REG1CP, AASS, NR3C1, KLHL21, HNRNPH2, CARMIL1, CXCR5, VAPB, CCND2, C4BPA, ABCG4, ARID5B, PPP2R5B, ATP11A, CMAS, CD200, SORBS3, KIF5C, HLF, OXSR1, ODR4, FRY,
UTP14A, ATXN10, HOMER2, ANGPTL2, LMO4, ARHGAP35, ASPA, ABI2, HAVCR1, AMDHD2, ATAD3A, CYP3A7, PWP1, RNF167, PRCP, DHRS7, PKP3, RHOV, BTD, PPP2R5C, JPT2, KCNK1, HNF4G, PHKB, CA4,
AQP1, GRIK5, C11orf71, ARMC9, CERS4, ARHGAP33, ADAMTS7, LOXL3, GPR107, TLCD3A, SFI1, RAB3GAP2, DAG1, CAMSAP1, CDC20, ITGB1, DGCR11, ATP6V0E2, ART1, GSDMB, HCFC2, FOXC2, HTR5A, DLGAP1, ATP5F1D,
SYK, ANXA4, SLC35A1, FLJ42627, AP2S1, FOXF1, CCL25, ARHGEF3, EN1, PAN2, CDC40, CEP76, DTNA, CREM, DKK3, P4HA2, PRKAR1B, CCDC59, CKAP4, ANKRD10, DDIT4

Down-regulated or lower (103):
ADAMTS2, ADCY2, AFF1, AGGF1, ALOX5AP, AMELY, ANK2, ANKRD12, AP3S2, APEH, APOL5, ARHGAP19, ARHGAP22, ARL1, ATF5, ATP2C1, ATRN, BCAT2, BUB1, C2orf68, CAMK2B, CASP3, CBFA2T2, CD81, CENPC,
CHST3, CLDN11, CLEC5A, CLN3, CLTA, COL8A1, COPB2, CRISP3, CRK, CRY2, CRYBB1, DEK, DHRS2, DKC1, DOCK6, DPF2, EML3, EP300, EPS8L1, EPX, ERC2, FAM135A, FKBP14, GABRR2, GINS3,
GJB3, GNAS, GNG11, GRID2, H2BC8, HFE, HHEX, HLF, HLTF, HNRNPL, HSPH1, ICAM3, KANSL1L, KIF14, LRRC41, MELK, NAXD, NPEPL1, NQO2, NR0B1, PKLR, PLP1, PLS1, PLXNA1, PRB1,
PRR5, PSMC6, PUM2, REEP4, RETREG2, RFPL2, RFX1, RGS5, RNASEH2A, RPA1, RPL18, RPL39L, RREB1, SERPINB13, SERPINB3, SESN1, SIKE1, SLC22A1, SLC29A1, SLC38A6, SPINK2, SRC, SSTR3, STX4, TANC2,
THNSL1, TLE1, VCAN

Gene set: CPC006 HEPG2 6H-narciclasine-10.0
